TDRD3
Homo sapiens, Harmonizome dataset CM4AI KOLF21J CRISPRi Gene Perturbation Atlas

tudor domain containing 3.  (NCBI Entrez Gene Database, 81550)

Set type: gene perturbation
Association: gene-gene perturbation associations by differential expression of gene A following perturbation of gene B
Measurement: gene expression by RNA-seq

Increased expression (258):
SPDEF, AMBP, GZMM, SLC9A2, AQP9, KLRB1, PLB1, MTMR11, MAP3K19, SERPINA5, PANO1, COL7A1, WFDC13, CD226, SPINT4, CDCP2, GNB2, PPP1R3A, TMEM156, OLIG1, RNF17, ELOVL3, ANKRD55, ITPRID1, CHIT1,
NR5A1, NACA2, PTH2, C6orf58, DMRTC1B, SMIM35, TAS2R1, H3-7, LRG1, FABP4, PAX8, LRRC56, MAGEA3, SNX9, PAAF1, DGAT2L6, HES7, HES4, PGBDF, MYBPC3, TMEM191B, SKOR2, ZNF492, LOC124906010, PECAM1,
LOC107986837, OR5V1, C1GALT1C1L, PRDM12, RSPH1, LOC124909439, NMUR2, ABCA4, EVPL, SLC10A5, FAM90A12, GNRH2, UNC45B, SPRR1B, CACNG1, GNAT1, LCN12, NHERF4, REELD1, CD69, PTPRC, KIF2B, RLN2, TCERG1L, HTR3C,
PRDM7, CSAG2, RNF183, ABCB11, GDF9, FAM131C, FMR1NB, BLNK, SPATA22, FOXC1, ADRB1, TAF9B, PDC, CEACAM7, TBC1D3L, TMPRSS7, IFIT1B, MCHR1, ACSL5, ADRB3, C7, GBP7, DDC, HDC, ACR,
HNF4A, OR5P2, SEPTIN12, SERTM2, CD5, PDE6A, FGF21, NKX2-6, GGT5, CBY2, IRAG2, GJD2, ZNF257, LORICRIN, APOBEC1, OR2A12, CYP3A4, TMEM235, CATSPER3, MAP3K7CL, ACKR2, GP2, CSTA, POF1B, BTNL2,
BTNL9, ADORA3, ARR3, DDHD1, FAM163A, ZBP1, AHDC1, RBM24, PRR15L, WDFY4, RTBDN, TBC1D26, KCNC2, ALAS2, CFB, DNAJB13, OXGR1, C11orf16, SPINK9, FANK1, ITGB2, CD200R1, GDPD3, SLC38A8, CSF1R,
NKX6-1, ADAM18, GOLGA8R, HLA-DQA1, KLK15, PATE4, CLEC4C, MAB21L2, RANBP3L, ENTPD8, P2RY13, MUC13, VWA3A, ZNF146, HRCT1, SIDT1, PATE2, MYOZ2, HHIPL2, GPRC5D, ZNF534, TCHH, KCTD4, TAS2R41, APOL1,
TRPM8, TGM4, TTC36, ST18, NLRP7, NEUROD1, TSSK1B, NPR3, CROCC2, AMER3, FADS6, RASGRF1, ADGRF5, CHTF8, ACADL, SLITRK1, IL33, APOL6, KCNH3, FBXO27, CAPN3, C5AR1, IL4I1, ACOX2, RAB40A,
NFKB1, TNS2, TUFT1, OGDH, TNFAIP1, USP3, SORL1, SUSD3, PHETA1, TBC1D25, ARHGAP45, COG2, MYO1C, CNOT10, CDON, TUBA4B, PEX10, ERRFI1, ARMH1, MRPS12, NCOA7, EDARADD, SIX5, ATXN7L1, R3HDM1,
SF3B3, RARA, GSTM4, PGR, MAP3K15, DLGAP5, YTHDF3, MMGT1, TMEM138, FLT1, SEM1, NEDD4L, SLC44A5, CCDC181, ADAMTS10, PLEKHH1, FUNDC2, CBLL1, GLDC, NOA1, DNAJC6, EID3, STBD1, PFKP, ZNF444,
SSBP3, YWHAZ, WDR5B, SPTBN4, YWHAG, KIF15, SIRPA, STX7

Decreased expression (117):
- BAIAP3 (BAI1 associated protein 3)
- ZNF225 (zinc finger protein 225)
- RPS21-DT (RPS21 divergent transcript)
- IFIH1 (interferon induced with helicase C domain 1)
- CPO (carboxypeptidase O)
- ATF4 (activating transcription factor 4)
- CGREF1 (cell growth regulator with EF-hand domain 1)
- PURG (purine rich element binding protein G)
- PLIN1 (perilipin 1)
- CCR3 (C-C motif chemokine receptor 3)
- VCX3A (variable charge X-linked 3A)
- MROH5 (maestro heat like repeat family member 5 (gene/pseudogene))
- TMEM190 (transmembrane protein 190)
- POU3F2 (POU class 3 homeobox 2)
- CYP2C19 (cytochrome P450 family 2 subfamily C member 19)
- PTGER2 (prostaglandin E receptor 2)
- FAM3D (FAM3 metabolism regulating signaling molecule D)
- RPL3L (ribosomal protein L3 like)
- LTBP2 (latent transforming growth factor beta binding protein 2)
- VCX (variable charge X-linked)
- TNFSF9 (TNF superfamily member 9)
- SERTM1 (serine rich and transmembrane domain containing 1)
- ZNF503 (zinc finger protein 503)
- MSX1 (msh homeobox 1)
- LRRC8C-DT (LRRC8C divergent transcript)
- LRRC38 (leucine rich repeat containing 38)
- TMEM196 (transmembrane protein 196)
- OPRK1 (opioid receptor kappa 1)
- ENO2 (enolase 2)
- SMIM17 (small integral membrane protein 17)
- SEPTIN3 (septin 3)
- WSB1 (WD repeat and SOCS box containing 1)
- SMIM38 (small integral membrane protein 38)
- DAPL1 (death associated protein like 1)
- RTL9 (retrotransposon Gag like 9)
- GREP1 (glycine rich extracellular protein 1)
- CEMIP (cell migration inducing hyaluronidase 1)
- TENT5D (terminal nucleotidyltransferase 5D)
- BTNL8 (butyrophilin like 8)
- WFDC1 (WAP four-disulfide core domain 1)
- ANKRD63 (ankyrin repeat domain 63)
- PKHD1L1 (PKHD1 like 1)
- SHD (Src homology 2 domain containing transforming protein D)
- ACE (angiotensin I converting enzyme)
- C19orf73 (chromosome 19 open reading frame 73)
- MAPKAPK2 (MAPK activated protein kinase 2)
- CLASP1 (cytoplasmic linker associated protein 1)
- KMT5C (lysine methyltransferase 5C)
- CRACD (capping protein inhibiting regulator of actin dynamics)
- CREB5 (cAMP responsive element binding protein 5)
- MYO15A (myosin XVA)
- HSPG2 (heparan sulfate proteoglycan 2)
- RO60 (Ro60, Y RNA binding protein)
- CSPP1 (centrosome and spindle pole associated protein 1)
- TMEM38A (transmembrane protein 38A)
- SP140L (SP140 like nuclear body protein)
- CLDN3 (claudin 3)
- PI4K2A (phosphatidylinositol 4-kinase type 2 alpha)
- TBPL1 (TATA-box binding protein like 1)
- DCAF17 (DDB1 and CUL4 associated factor 17)
- COG1 (component of oligomeric golgi complex 1)
- TPP1 (tripeptidyl peptidase 1)
- AKT2 (AKT serine/threonine kinase 2)
- MECOM (MDS1 and EVI1 complex locus)
- VANGL1 (VANGL planar cell polarity protein 1)
- GOLGA6L10 (golgin A6 family like 10)
- DIAPH1 (diaphanous related formin 1)
- IL1RAPL1 (interleukin 1 receptor accessory protein like 1)
- MAD2L2 (mitotic arrest deficient 2 like 2)
- THOC5 (THO complex subunit 5)
- BLOC1S2 (biogenesis of lysosomal organelles complex 1 subunit 2)
- CDK13 (cyclin dependent kinase 13)
- TDRD3 (tudor domain containing 3)
- IGSF11 (immunoglobulin superfamily member 11)
- RBX1 (ring-box 1)
- QSOX1 (quiescin sulfhydryl oxidase 1)
- MMRN2 (multimerin 2)
- ZSCAN12 (zinc finger and SCAN domain containing 12)
- KAT2B (lysine acetyltransferase 2B)
- MAPK1IP1L (mitogen-activated protein kinase 1 interacting protein 1 like)
- RB1CC1 (RB1 inducible coiled-coil 1)
- ZNF574 (zinc finger protein 574)
- SCAF11 (SR-related CTD associated factor 11)
- NEIL2 (nei like DNA glycosylase 2)
- LRRC3 (leucine rich repeat containing 3)
- PHAX (phosphorylated adaptor for RNA export)
- FAM47E (family with sequence similarity 47 member E)
- KLB (klotho beta)
- VILL (villin like)
- ADAP1 (ArfGAP with dual PH domains 1)
- A2M (alpha-2-macroglobulin)
- SLC24A1 (solute carrier family 24 member 1)
- PITRM1 (pitrilysin metallopeptidase 1)
- SPP1 (secreted phosphoprotein 1)
- RBFA (ribosome binding factor A)
- FMR1 (fragile X messenger ribonucleoprotein 1)
- ARMH4 (armadillo like helical domain containing 4)
- HAGHL (hydroxyacylglutathione hydrolase like)
- SHC3 (SHC adaptor protein 3)
- ZNF473 (zinc finger protein 473)
- ZNF470 (zinc finger protein 470)
- UBL7 (ubiquitin like 7)
- UBA52 (ubiquitin A-52 residue ribosomal protein fusion product 1)
- ABCB1 (ATP binding cassette subfamily B member 1)
- H3C14 (H3 clustered histone 14)
- PSAP (prosaposin)
- CYSTM1 (cysteine rich transmembrane module containing 1)
- TRPC6 (transient receptor potential cation channel subfamily C member 6)
- TSPAN17 (tetraspanin 17)
- TRIM21 (tripartite motif containing 21)
- ARID3A (AT-rich interaction domain 3A)
- PRKCE (protein kinase C epsilon)
- PPP1R12C (protein phosphatase 1 regulatory subunit 12C)
- NPM3 (nucleophosmin/nucleoplasmin 3)
- CDKN2AIP (CDKN2A interacting protein)
- TMEM92 (transmembrane protein 92)
- PYGO2 (pygopus family PHD finger 2)
